Cell-essential genes in Panc 03.27
Homo sapiens, BioGRID ORCS

The 33 cell line GeCKOv2 dataset from PMID:27260156 was re-analysed using the CERES method in PMID:29083409 and this CERES dataset was loaded into ORCS. To identify gene hits at an FDR < 0.05, ORCS estimated FDRs for the CERES GeCKOv2 dataset using customized gold-standard positive and negative sets of genes. The custom positive set included genes essential in at least 90% of cell lines in both the CERES Avana dataset (PMID:29083409) and the 10 cell lines included in Bertomeu et al. (PMID:29038160). The custom negative set included genes essential in zero cell lines from one of the two datasets and in <=10% of the other dataset. Genes scoring among the top 1,500 in >10% and at least two cell lines in either of the following three studies were further filtered from the negative set: PMID:27260156, PMID:27760321, PMID:28162770.

Cells: Panc 03.27 (Cancer Cell Line)
Setup: Timecourse, 21 Days
Phenotype: cell proliferation
Library: GECKO v2 (CRISPRn, knockout, Cas9)
Format: Pool, negative selection
Genes scored: 17627
Analysis: CERES
Hit criterion: Score.2 (FDR) < 0.05
Study: Aguirre AJ (2016), PMID 27260156

Hits (1759):
BUD31, POLR2D, NOP16, RPS19, CTDP1, KPNB1, SFPQ, RPL3, CCNA2, UBE2I, MYC, RPL32, ATP6V0C, PES1, NUP93, SMU1, NUTF2, DHDDS, SF3B1, VPS28, RFC5, PTPMT1, POLR3H, PRPF19, LONP1,
ISY1, EIF3D, CDC23, SNRPF, DARS1, POLR1H, PSMB4, PPP4C, RPL38, AFG2A, CCT4, CLEC18C, MAD2L1, CDC16, SART3, RAN, HNRNPU, IMP4, NOP56, DHX15, RRM2, UBL5, RPL9, SPC24, RAD9A,
LSM11, POLR3A, SF1, RPLP0, DNM2, NELFB, DDX20, AK6, CTAGE8, RMP64, PCNA, DTYMK, TCP1, RNPS1, RPL13A, GAPDH, CIAO2B, EIF2B2, PSMA6, POLR2C, CDC20, RPL34, PLK1, RPL18, ARIH1,
RRP9, DDX21, GOLGA8N, PSMB5, FBL, LSM2, ALDOA, SNRPA1, MED30, RPS20, TOMM22, ECD, COPA, RPL23, SNRNP25, VARS1, NFS1, SPATA31A7, TSEN54, PRPF8, BRF1, GMPPB, DUT, MSTO1, SF3B5,
PDCD2, NAA30, LSM7, SOD2, POLR2E, CPSF2, PSMB1, NOP58, IPO13, GPN3, RSL1D1, CENPW, TNFRSF13C, CCT2, TRAPPC1, DBR1, CPSF3, NCAPG, RPL6, AFM, RPL36, ANAPC4, CDCA8, GTF3C4, KIF23,
ATP2A2, HEATR1, RPS11, ASH2L, TRMT5, RPS18, GTPBP4, CHEK1, CDC45, RPL30, TICRR, LSM8, YARS1, RPS13, TUBGCP4, TRMT112, EXOSC10, PKMYT1, ERH, NLE1, SF3B4, PSMD12, U2AF2, RPL37A, PSMB7,
HAUS3, RPL11, NUS1, WDR74, POLR3K, EMC6, SNRPC, RBM39, GNB1L, POLR3E, RPL12, EIF2S1, CRCP, WDR33, SBNO1, PMPCA, SRSF1, GINS3, EIF6, CCT8, PRPF38B, RPA2, POLR2L, SMC4, RPF2,
HARS1, SMC2, ELP6, PSMD8, KNL1, AGAP5, COG4, NDOR1, SNRPD1, VCP, GPX4, GBGT1, GEMIN5, WDR70, POLE2, METTL1, ACTR3, GUK1, GINS1, YY1, MAK16, FARSA, ATP6V1B2, BIRC5, CAPZB,
INTS9, RPS5, RPL24, RPS28, RBX1, NFYC, PGAM1, PHB2, TPX2, PSMB3, RPL13, DHX8, VPS25, CHMP2A, SKP1, ABT1, EIF3I, RPS15A, IARS2, NAA25, PTPN23, POLR1F, AGAP6, PPAN, TSR1,
RAE1, RCC1, GFER, NAA20, TBL3, UPF1, SYMPK, UFD1, NUP85, TRAIP, MRPS21, WDR1, CENPM, VMA12, MED8, BARD1, POLR1E, POLR1B, PSMC2, PSMA5, ARFRP1, PFN1, INCENP, RPS24, OSGEP,
ISG20L2, URB1, HINFP, NSMCE3, TPI1, DDX41, DHX9, XAB2, NOP10, PDRG1, RPA1, PSMB2, NAE1, PPP1R10, ZFP82, PABPN1, TINF2, SNRNP27, SRP9, PABPC1, ELP5, PFDN6, RBM14, SSU72, WDHD1,
RPL7, EIF3B, RSL24D1, RPL27, HSCB, RPP14, PTMA, ALG2, RBBP4, TAF8, RPP38, FDX2, EFL1, CMPK1, SEC61A1, PSMD1, ARL2, NRF1, PRIM1, CEP97, WDR82, STT3A, RFC3, WDR83, RACK1,
UROD, AP2S1, RUVBL1, UTP20, UBE2M, SDAD1, HSPE1-MOB4, EIF2B5, KAT8, POLR1C, GTF3C1, MAX, NSMCE1, IARS1, DDX49, INTS8, HYOU1, TUBG1, SLC7A6OS, DDX10, ENO1, RPL8, TBC1D3F, TOP2A, SNUPN,
SMC6, RPA3, HSPA5, NCBP1, ST20-MTHFS, RPS10, DAD1, ANAPC5, NUP43, SCAP, UBE2N, ARPC3, SPC25, NOB1, TMA16, PSMD14, HSPA8, PHB1, WDR59, SNAP23, TONSL, CFL1, XRCC6, DONSON, RTF1,
NIP7, EXOSC8, POLR2I, H4C15, SARS1, MARS2, LARS2, RPLP2, GINS4, PELO, UBA3, PSMG4, CIAO1, SNU13, CEBPZ, KRAS, BCAS2, NPAT, TP53RK, NOL6, SPDL1, NHLRC2, STX18, TAX1BP3, SS18L2,
PDCD11, PTPA, QARS1, RNMT, U2AF1, ATP5PB, RPL19, CHMP6, EXOC8, WDR55, COPB2, NUCLEOLIN, SRSF7, PAK1IP1, NUP153, USPL1, UBA52, NUDT21, NVL, HUS1, TAF1B, WDR3, GNL2, HMGCS1, E4F1,
POLE4, NIFK, PSMC3, SRSF3, VPS4A, DHX33, EIF2B4, RAB10, ACTR6, PRPF6, WEE1, SUDS3, NOP2, TTF1, SRSF10, SPOUT1, RBM17, MDC1, RABGGTB, TBP, MRPL18, ZBTB17, COPE, MED26, FARSB,
MAD2L2, EIF2B1, DCAF13, RUVBL2, SLC7A1, EIF4E, NEDD8, TRAPPC3, CFAP298, PPP1R12A, TRIP13, PPP2CA, CHMP7, RANGAP1, SRP54, MPRIP, WASF2, WDR12, EIF4A1, STN1, TUBB, PSMD7, LARS1, MESD, RPL7A,
DMAP1, POLD3, GTF2H3, UTP4, SEH1L, BUB3, GLE1, VPS72, NAA38, SMC5, ECT2, GRPEL1, MYBBP1A, RTCB, PPP1CB, EIF1, PRELID3B, WDR43, RBBP6, RPS16, ERCC3, GAR1, INTS6, SUPT16H, CDT1,
HYPK, RIOK1, BRAT1, YKT6, TXNL4A, ACTR2, PCBP2, ACTL6A, PSMC5, HNRNPC, RPL26, POLR3B, ARMC7, ILK, POLD1, SNRNP35, RPL37, PCDHGA4, DHPS, MCM6, PPIL2, PSMA3, PCBP1, TRIAP1, PRPF4,
PRPF38A, DDB1, MFAP1, CDC7, SMNDC1, PSMC4, LTO1, SETD1A, KANSL2, POLD2, EGFR, PCF11, NAA50, FNTB, EEF2, PSTK, ACO2, EXOC7, CDK1, KIF11, POLE3, POLR2K, RPS23, ATP5F1A, PUF60,
WDR75, ISCA2, TARDBP, TUBB4B, VMA22, BCL2L1, TUT1, ORC1, POTEG, RPS8, EIF3A, KANSL1, NOC4L, ORC6, SNAPC2, INTS13, RRM1, CENPE, NPIPA5, DDX56, TRAPPC8, COPS4, EXOSC6, XPO5, RPS21,
SCD, MCM3AP, DNLZ, MCM2, UBA5, CCDC59, TUBE1, CDK9, DHX38, DCTN5, COPS6, CHAF1B, EWSR1, CDH1, PRPF39, PHAX, H3C14, PSMD4, AURKA, EIF3L, XRN1, SEM1, MIS12, DDX59, SNW1,
SOD1, NCAPG2, EP400, CDIPT, ANAPC2, TIMM10, POP5, KRR1, NOP14, NUP160, SRSF2, COASY, PMM2, RMP24, MRPL39, ICE1, SYS1, SPTSSA, ATP5F1B, KARS1, METTL14, EIF5, PTPN11, WDR77, LIN37,
CDK12, CTU1, DPAGT1, PGS1, HDAC3, RPS29, SNRNP200, TOMM20, HAUS1, GPATCH4, TEDC1, MIS18A, NMD3, PIGW, PPP1R15B, IMP3, AHCY, SNRNP70, PRPF3, PISD, MED11, CSTF1, THAP11, RPL4, MED21,
SUPT6H, DBF4, ARPC4, TMEM258, LETM1, KTI12, BUB1B, LSM3, PYROXD1, DCPS, RBM25, TUBA1B, ELP3, RPL14, NEDD1, PWP2, TNPO3, PCID2, NARS2, COMMD3, SMG7, EZR, MRPL53, HMGA1, NPLOC4,
ACTG1, DNAJA3, YBX1, PFDN2, SHLD2, SMARCA5, PEDS1, PPP2R1A, FDPS, AASDHPPT, CFAP20, CPSF6, CYFIP1, RBM14-RBM4, RFC4, SNRPG, RNASEK, KDM8, SF3A3, THOC1, H2AZ1, SNIP1, FASN, RPS27, OR4F16,
MRTO4, GAK, TIMM23, POLR2J, HNRNPH1, INTS3, EEF1B2, COA7, PPIL4, RPS26, YARS2, ATP6V0D1, PPP1R8, TEN1, UTP18, FTSJ3, ELP1, PSMA4, HSP90B1, MED4, HAUS4, SNRPD3, DDX24, METTL16, RPL35A,
GPR61, TIMM29, UBR4, CTCF, NARS1, ZCCHC9, DET1, RPS25, IDH3A, RPN2, PSMA7, GPS1, ELL, DPH3, REV3L, NUP54, EFNA3, DROSHA, GET3, SRPRA, RPLP1, NXF1, GTF2B, SCYL1, FXN,
MED17, RAD51, MED31, NUP62, SRP14, AURKB, DIS3, SRCAP, RPL27A, RRAGA, CENPN, BANF1, CKAP5, WDR7, WDR18, VPS33A, SRSF6, NUP133, PRPF31, DIMT1, EXOSC5, MCM7, HAUS8, TSEN34, SNRNP40,
NSF, ATP13A1, RRP15, OLA1, SKA1, USP7, UTP25, TTI2, CPSF4, CIP2A, PPWD1, HJURP, ATP5ME, CMTR1, CARS1, POP7, UBA2, MRPL57, PRC1, TBCA, PMPCB, CDC27, NUP35, CDK2, ABCF1,
MRPL38, GTF3C3, RPL31, TAMM41, ALG6, ADPRS, MYBL2, GSPT1, CSNK1A1, ALG11, RAD21, SBDS, HNRNPF, GNL3, KDSR, DDOST, SAP30BP, UTP3, LTV1, CDC123, CNOT3, DOLK, HEATR3, HSPA9, SDHD,
STT3B, MAT2A, SUPV3L1, RBM42, MRPS24, STX4, FEN1, TAF5, RPL35, LRR1, ATP6V1H, PGD, DDX42, RIF1, NELFCD, SFSWAP, PA2G4, ATL2, CARS2, INTS15, TIPARP, KATNB1, SHQ1, DDX18, PNO1,
EBNA1BP2, NCKAP1, ELOF1, DHX36, MBTD1, MTOR, NOL8, CAP1, RPAP2, NUP155, DSN1, BCLAF1, CMTR2, CRNKL1, EHBP1L1, ZNF84, MED9, H3-3B, SNRPB, UAP1, FLCN, KIF18A, PSMG1, PSMD3, USP39,
EXOSC4, NSA2, TRAF2, CSNK2B, THOC3, PFDN5, POLRMT, SUMO2, MCM5, UFM1, SON, DHFR, SEC61G, PHF12, CRKL, VEZT, RRP36, POLR2F, RPS7, NOM1, H2AC13, TSEN2, NSMCE2, CIAO3, DDX46,
CWC25, RRP1, FSAF1, LSM4, AIRIM, CDK11A, UBB, HNRNPL, BRF2, NIPBL, IPO9, MDN1, DDX6, NAPG, SOHLH2, BRD4, TMED2, VPS51, DDX55, KANSL3, SACM1L, TSG101, MRPS6, TEDC2, UQCRC1,
IDI1, GGPS1, ATPAF2, SCARF2, EXOSC2, ELP2, ELOA3BP, VRK1, COPG1, MARCHF5, UNC119, CENPL, HID1, PSMD2, MARK2, POLR2J3, TKT, PHIP, IPO7, MVK, TMA7, CHTF8, GTF3C5, TPT1, NUTM2A,
CHERP, WDR73, GOSR2, MAPK1, SGO1, RAB21, EEFSEC, TIMM22, SENP6, RPS2, COPS2, MRPS23, DDX27, EPS8L2, DYNC1H1, GEN1, C11orf58, NFYB, DAP3, TAF1C, H2AC20, RPS15, RANBP1, CCNH, SNF8,
TUBGCP6, JMJD6, SSRP1, ICE2, NUMA1, DYNLRB1, MRPL23, ESPL1, GFM1, YJU2B, PLA2G1B, FURIN, DPH6, TFRC, SLC39A7, COQ2, DYNC1I2, THAP1, SLC25A3, EXOSC7, E2F3, YEATS4, RPL7L1, CSTF3, PRMT1,
HSPE1, RPAIN, MRPL47, MEPCE, OIP5, RIC1, SRP72, SLC3A2, RPTOR, RNF4, EIF3K, VMP1, ABCE1, CCDC12, SLC25A19, TOP1MT, SRP19, HNRNPK, EIF4G1, SPCS3, MED7, RPL29, EIF3G, SGMS1, COG3,
H3C13, POLR2B, IST1, IL1B, GTF2A2, CINP, SDHC, MRPL10, PSMC6, SMG6, MIOS, RPS12, GINS2, CLCNKA, EMC1, TRAPPC11, SARS2, PITRM1, RMI1, FNBP4, TRNAU1AP, VPS13D, MRPL21, H2AC12, TBCC,
PPIL1, CUL2, SMC3, NGDN, TICAM2, MZT1, SF3B3, EIF3F, THG1L, ORC5, PSMG3, SASS6, SRRM2, DDX54, RPL18A, NDUFAB1, SAP18, RTEL1, VPS29, PDCD2L, TANGO6, GCN1, CCSER1, TAF13, VCL,
PNKP, CENPH, UFSP2, SPTLC2, RPP21, SNAPC3, GJB2, GTF3C6, CHORDC1, NDC80, LAMTOR2, CNOT1, THOC5, CFLAR, CEP192, MED20, NOL12, ANAPC11, MED6, TCOF1, GGT1, RPL23A, UBE3D, OXCT2, PMF1,
HORMAD2, TAMALIN, MEAF6, TELO2, ZMAT5, RBM19, FKBPL, OR4F4, EIF3H, PPP4R2, CENATAC, ANKRD52, KCTD10, PMVK, ARHGAP11A, ZPR1, NAA15, MTRNR2L1, RPS3, EXOSC1, WDR46, MOCS3, WDR24, CENPC, PKN2,
PRAMEF14, LRRC2, SLC25A26, HMGB1, PIK3C3, SLC39A10, DNAJB12, TMX2, UBE2J2, ACTR10, THAP12, DTL, INTS2, TMEM53, GGTLC1, TLN1, CCT5, TRIR, ALG14, XRCC5, AGO1, FDXR, PCDHA1, MAP3K11, GRAP,
NFRKB, NDUFS5, CFAP410, ATXN7L3, TRIM6-TRIM34, TRAPPC4, MDM2, PRP4K, NCAPH, LAMTOR5, GPN2, MUS81, ZNF34, XRCC2, NUP58, VPS26C, CERS2, CTU2, SYVN1, RPL10A, RNGTT, NOP9, TEFM, PSMC1, MED19,
BORA, CERS1, SSB, CHCHD10, ATG9A, EXOSC9, CENPK, MRPL34, RAD50, PIK3R2, CTNNBL1, ATP5PO, HNRNPM, DDX5, RPE, NUDT4, RPS14, EIF4A3, TOMM40, ARPC2, ATP5MF-PTCD1, RPS19BP1, EIF3J, KLF5, WASHC2C,
SNRPA, COPB1, ETF1, LAMTOR3, CNPY2, RAB43, ALG1, MRPS25, CNOT2, WDR4, RBM8A, MRPS11, SIRT4, AFG2B, NXT1, OGDH, WDR26, POLE, SRFBP1, MRPL44, MTG2, H4C11, DYNLL1, TCFL5, PPP2R3C,
SNRPD2, COG1, SACK1H, MASTL, YJU2, TUBGCP3, FOXD4L4, ACTB, PAM16, EPOP, ARMH3, DDX52, SEC61B, SNAPC5, UQCRQ, P2RX7, IPO5, HAUS5, LGALS9B, NDUFAF3, RALA, RPN1, BAP1, SIPA1, POLR2A,
ATF4, MRPS30, USP14, SAMD4B, TRNT1, RPS3A, HECTD1, RTF2, TRIM28, DENR, PNPT1, NSMCE4A, HOXA11, ATP1A1, SEZ6L, INTS1, RNASEH2B, CAND1, INHBE, ZSWIM8, USP18, TTC27, GPHRA, RRS1, OR5A1,
EIF2B3, C19orf53, SEPHS2, HOXC9, PPP1R7, RBBP5, EIF5B, ZFR, DNAJC21, DHX37, DPM3, PRMT5, ZNF830, CCT6A, GNAT1, RABGGTA, ZBTB35, EIF5A, EME1, USP17L5, ZDHHC8, CHMP3, COX15, CNTROB, BLM,
COPS8, STPG3, TPR, CCT3, COG2, PIGQ, PRUNE1, PUSL1, PPIH, LPO, VARS2, NRBP1, SDE2, PCNX3, DCTN3, TEX10, HAPSTR1, MYO1E, NOL10, SCFD1, MRPS2, MTG1, AGAP9, CCDC62, ATP6V0B,
POLR3C, RPL15, NDUFB10, RAB36, NHP2, ERCC2, RPS9, DNASE2, UBE2L3, GEMIN2, GALR3, GP1BB, PIGS, TTK, SF3B6, PLGLB1, EFTUD2, RNF19A, FH, MTREX, ZZZ3, MRPL36, RBM22, SF3A2, TMEM106A,
TTI1, FOXRED2, ZNHIT2, GGTLC2, MGAT2, HAPLN2, NCBP2, NAPA, NUDT17, SLC2A13, EIF4G2, CALHM2, RND2, TUBA1A, RARS2, SEPSECS, ATP6V1G1, NUDC, CSE1L, GTF3A, ANAPC10, POLR1D, AMD1, COX4I1, KRTAP9-2,
CEP43, PTTG1, THOC7, ZNG1E, AARS1, NOPCHAP1, TAF11, PI4KB, NUDT16L1, RPL5, RACGAP1, MSL2, PPP1R35, ALG10B, LIG4, C22orf46P, IRS1, TRMT61A, FANCM, NOTUM, TSSK2, PSMB6, ING3, SLC7A5, SYNPO2L,
CHMP1A, MRPS16, SOAT2, MPDU1, ADO, MCM3, FBXO5, TFDP1, ROMO1, WARS2, ZNF721, DNAAF10, YPEL5, MRPL40, WRAP53, NDUFS3, POLG, DARS2, PDCD5, THAP7, GTF2E2, DNAJB13, PARD6B, KLF6, TFAM,
TCEA2, METAP2, CEP152, TXN, DIRAS3, ZNHIT6, SLU7, CWC22, LIN52, DDX39B, WDR25, MRPS12, MPV17L2, GRWD1, DNAJC8, NBAS, CEP57, PSMA1, CCDC169, SF3A1, DCLRE1B, CRLS1, NELFA, KPNA4, TBKBP1,
PCDHA8, SMARCD1, EPX, NPY4R, TRAM2, MRPL4, FAM124B, TXNDC15, AOC2, NDC1, COQ4, STRIP1, MRPL9, COPS3, FCF1, MRPL54, TACC3, ERBB3, SEC62, SUPT4H1, DESI1, PPRC1, NUBP2, AAMP, KAT5,
ARF1, BANP, ATAD3A, SMIM5, PIGB, C17orf58, OSBP, BRK1, NRDE2, AHCTF1, DR1, CCND1, NSL1, MLX, HEMK2, GLMP, UNC50, ACR, CHMP4B, PPP1R2, TBCD, RTTN, PSMA2, CLCC1, SPRTN,
SRRT, FUT8, POP4, TRIM74, CNIH2, REX1BD, AK4, EHMT1, DPH5, KAT7, RPL28, MAU2, EMP1, MINDY1, TRMT6, ALYREF, TIMM50, PARN, ASF1B, RPL17, UBE2D3, EIF4ENIF1, MIB2, RPF1, CUL3,
BOP1, MTRNR2L3, RBM27, HTRA2, CLDN9, SP2, IK, PRDM15, PRSS21, SLC5A10, SLC16A11, ADAT3, SMN2, RUMY1, NBPF11, PPY, USB1, GPS2, BMS1, NRG2, YEATS2, STIL, TTF2, SEC13, UBE2K,
KPNA2, SNAPC4, DGCR8, H3C2, VCPKMT, SF3B2, GFPT1, NUP88, GET4, GEMIN4, KIN, RHPN1, COX7A2, TAF2, DNTTIP2, ABI1, INTS10, COG8, PRPF40A, GEMIN6, HAP1, MRPS14, PRRC2A, HOXD10, ALG3,
DPM1, DPM2, UBE2J1, SNRPE, NEMF, CCNC, GHSR, RFX5, ERAL1, MZF1, NUP42, SLMAP, FBP2, CDKN2AIP, ADAMTSL4, MRPS34, SPRR2B, SYT15, APRT, POT1, UTP15, MPP2, FERMT2, KIF20B, PRAMEF9,
PFDN1, ATP5MGL, ZBTB39, TMCO6, FNBP1, METAP1, SEMA4B, PARS2, ITGA3, PDAP1, FHL3, SLC13A2, PROCA1, CALM3, LINC03124, PDE4DIP, COX5A, VPS45, CD151, GTF3C2, SEMA6B, ATR, ANKHD1-EIF4EBP3, GIGYF2, HMGCR,
GGT5, ZNF143, KLHL22, GADD45GIP1, VPS18, PIP4K2C, DHX16, AKIRIN2, NOC2L, DPH1, CCDC184, RPL36AL, TSR3, DHX35, MRPL41, PDCL3, MRPL43, NDUFB4, CYP4F2, POLR2H, COX6C, RTKN2, SRSF11, DICER1, ALG8,
BACC1, KIRREL2, ZNF705G, BAG6, MRPS18C, DGCR6, CLASRP, DCUN1D1, CCNK, TMEM151A, PLEKHG2, NAALADL1, TAF10, H2BC21, SLC25A48, DDX19B, RHOA, PCM1, CDC5L, PTBP2, BSG, SLC25A28, RPUSD4, PLVAP, ZNF665,
GAST, ACTRT3, CCAR1, PIAS3, RPSA, PLCB3, ITGB1, TUBGCP5, DDX28, MARS1, CS, GRB2, SOX9, ZNF217, DPH2, C1QTNF4, CAB39, SET, LRP5, P2RX2, ZNF574, LRP3, NCAPD3, EXOSC3, VTA1,
COQ5, SMARCB1, CSPG4, KIF2C, SMARCC2, CFAP144, ARCN1, METTL3, NDE1, DUSP14, TMEM208, CTSK, MMS22L, CISD3, HSD11B2, NUP107, INO80B, SMPD3, LIAS, TWNK, PKM, ASB3, KEAP1, SYNCRIP, XRCC3,
HIF1A, ARGLU1, ELOB, ZCCHC7, PAK4, KDF1, STYX, ELAC2, SKIC8, HASPIN, RGL2, TIPE2, THBS3, SDHAF2, NDUFA13, ZP1, FARS2, RNF144B, TARS1, AP2A1, HSPD1, DNAJC17, WTAP, CALR3, DCTN6,
VPS53, USH1G, PREB, DDX19A, PCYT1A, SREBF1, RBP3, CDK2AP1, CUL1, NSUN4, KCTD11, ANAPC1, BRCA1, KMT5B, ACSL3, RAB11FIP4, HS6ST1, TARS2, PNPO, COA5, RPAP3, KLF17, ZNF70, TSLIG2, TMEM165,
PROK1, TNS2, KLF1, BRAP, ZNF335, BDP1, PNN, TMEM38A, MRPL12
